# KIF5B

Organism: Homo sapiens
Source: CM4AI KOLF21J CRISPRi Gene Perturbation Atlas, Harmonizome

Up-regulated genes (218):
A3GALT2, ACAD9, ACBD4, ACVR1, ADRB3, AGBL5, AIFM3, AMPD1, ANXA10, ANXA2R, AOAH, APOBEC4, ASB5, ASIC3, ATPSCKMT, AXIN1, BANF2, BCL2A1, BLTP3B, BSND, BTNL3, C18orf63, C2orf76, C3AR1, C3orf18,
C5AR2, CALML6, CAPS, CARNS1, CASP4, CCDC125, CCDC166, CCDC68, CCL25, CDA, CDK5RAP2, CETP, CFAP65, CFP, CHRD, CHTOP, CIMIP4, CLDN14, CMPK2, CNOT6L, COPZ2, COX16, CPA2, CPLX3, CPLX4,
CRTAM, CRX, CYLC1, CYP2E1, CYP2W1, DENND6B, DHRS9, DMRTB1, DMRTC1B, DNAI7, DRC5, DZIP3, EBLN1, EDARADD, EFCAB12, ENPP6, EPGN, EXOC3L1, FAM8A1, FCN3, FGF21, FMC1, FOXA1, GARIN1A, GARIN6,
GATA3, GBP4, GBX1, GCKR, GCM2, GDF5, GJA5, GPR52, GRAP2, HAMP, HAO2, HBG1, HCRTR2, HGD, HRH4, HTR3B, IFI6, IGLON5, IL1A, IRX4, ITIH2, KNG1, KRT78, KRTAP4-1, LCN9,
LCT, LMX1B, LRRC36, LRRN3, LTB4R2, LTBP2, LURAP1, MAEL, MAGI2, MAU2, MIIP, MINAR2, MUC17, MUC5B, MYL3, MYO15B, NCF1, NFS1, NGB, NOBOX, NOX1, NPHS1, NPIPA3, NPW, NR0B1,
NT5DC4, NTRK2, NUDCD2, OCSTAMP, OR1F1, OR2L2, OR51D1, OR5B12, ORM2, OTOR, PAPOLB, PAX9, PCDHA8, PCDHB9, PIWIL1, PKHD1L1, PLA2G2C, PLA2G4E, PPP1R3G, PPP2R3A, PRDM11, PRR13, PRR22, PRSS38, PSD4,
PTGER4, PTPN22, PTRH1, RAET1G, RASSF10, RHNO1, RNF113B, RP1, RPS6KB1, RSPH10B2, RSPH4A, RTN3, SACK1B, SCNN1D, SECTM1, SELL, SERPINA6, SEZ6L, SGCA, SGK3, SH3TC2, SLCO6A1, SMCP, SPACA9, SPATA31A1,
SPI1, SPMAP1, SPTLC3, SRGN, SST, STPG2, STX11, SYCP1, SYT15, TAAR1, TAS2R50, TBC1D10C, TBX3, TEX26, TEX35, TF, TFAP2A, TG, TGM3, TMEM121, TMEM45B, TMIGD2, TMPRSS15, TNC, TNFSF10,
TPPP, TPRX1, TPSD1, TPTE, UBE2Z, UNC13C, UTS2B, UTS2R, VARS1, VIT, VTCN1, WFDC13, YOD1, ZACN, ZC3H11D, ZC3H18, ZMYND10, ZPLD1
